KLF15 DEFICIENCY MOUSE GSE7137 CREEDSID GENE 675 DOWN
Mus musculus (genes given as human orthologs), ChEA3 benchmark signatures

Content: genes that go down after a single transcription factor is knocked out, knocked down or overexpressed (GEO study)

Genes (207):
AADAC, AADAT, AASS, ABAT, ABCC3, ABCD3, ACAA2, ACADSB, ACAT1, ACOT1, ACOX1, ADH4, ADHFE1, AGXT, AHCY, ALAS1, ALDH1A1, ALDH1L1, ALDH2, ALDH4A1, ALDH6A1, ALDH7A1, AMY1A, ANG, ANGPTL4,
APOC1, APOC3, APOE, AZGP1, B2M, BCKDHB, BHLHE40, C2, C9, CDO1, CEBPB, CFHR1, CHPT1, CISD1, CMBL, COMT, CPN2, CREG1, CTH, CTSL, CYB5A, CYP27A1, CYP2E1, CYP7B1, DBI,
DBT, DCAF11, DCXR, DDT, DIO1, DMGDH, DNAJA1, ECHS1, EHHADH, ERO1A, ERRFI1, ETFA, ETFB, F7, FAH, FDX1, FETUB, FGB, FTH1, G0S2, G6PC1, GCDH, GCLM, GLUD1, GLUL,
GNMT, GPCPD1, GPT, GSTA1, GSTA2, GSTA3, GSTA4, GSTK1, GSTM1, GSTT1, GSTZ1, GULOP, HADH, HAMP, HERPUD1, HIBADH, HIGD1C, HMGCS1, HMGCS2, HPD, HRG, HSD17B10, HSD3B7, HSPA1B, HSPA8,
HSPB1, IDH1, IDH2, IGFBP1, IGFBP2, INMT, ISCU, ITM2B, IVD, KHK, KLF15, KNG1, KYAT3, LECT2, LIPC, MAT1A, MCRIP2, ME1, MIF4GD, MMD, MMUT, MPC2, MSMO1, MSRB1, MT2A,
NDRG2, NDUFA1, NFKBIA, NOCT, NR1I3, OAF, OAZ1, ORM1, OTC, PAH, PANK1, PAPSS2, PCCA, PDK1, PECR, PEX11A, PIGR, PIM3, PINK1, PIPOX, PON1, POR, PPA1, PPARA, PRDX6,
PRG4, PRODH, PRODH2, PSMA3, PSMA5, PTMS, PXMP2, PYGL, QDPR, RBPMS2, REEP6, RETSAT, RGN, RGS16, RPL14, RPS23, SAA4, SARDH, SDC4, SDHB, SELENBP1, SEPHS2, SERPINA6, SERPING1, SLC16A1,
SLC22A1, SLC27A5, SLC38A2, SLC38A3, SLC47A1, SLC67A1, SOD1, SORD, SPTSSA, SQSTM1, SUCNR1, SUOX, TAT, TDO2, THRSP, TLCD2, TLCD4, TLE5, TM7SF2, TMEM98, TSC22D1, TSC22D3, TST, TTC36, TTPA,
UBC, UGT1A10, UGT3A1, UGT3A2, UPP2, VCP, ZFAND6
